Gene list: KMT2D
Species: Homo sapiens
Database: Enrichr library LINCS L1000 CRISPR KO Consensus Sigs
Set type: genes differentially expressed after knockdown, knockout, mutation or overexpression of the named gene
Resource: https://maayanlab.cloud/sigcom-lincs/#/Download

Up-regulated or higher (238):
SMAD1, RGS4, TFPI2, CDKN1A, PPP1R15A, TSC22D2, PFN2, SCGB2A1, CHI3L1, MARCKS, LARP1, TNFRSF11B, CLK4, MOK, CORO2B, RRAGC, DLC1, GOLGA8A, MYBPC2, PEG10, ARMCX1, HSPA8, PAEP, TNNC2, GAB2,
EFNB2, HSPA9, CDC25B, INPP4B, SPRY4, TIMM9, KDM2A, CSRP3, SRRM2, PSAT1, ZNF91, CAND2, ROCK2, CLDN3, SQSTM1, OXA1L, FXR1, SLC2A5, SLC39A6, ALDH7A1, CDR2L, SST, WWC1, RABGGTB, BRD4,
AKAP8L, TNNI1, PELI1, CFB, PTN, ETF1, PRPF4, TTC39A, MICAL2, MYBPC1, SMURF2, BOP1, HSPA1A, MYC, USP47, NOP16, CHST2, ADRB2, PLK2, LSM5, TTN, FBXL12, IFI44L, NMNAT2, OXTR,
LTF, SERPINB2, GREB1, DNAJC7, ACTA1, NCDN, TNNC1, IER5, TNNT1, E2F2, SLC5A6, VTCN1, NAA15, RIPK2, CAP2, SGCE, NOP56, TENT5A, TCL1A, PSMD2, TMPRSS3, NAV3, SLN, MYOF, STUB1,
DEPTOR, NEDD4L, STMN2, SCG5, EIF5B, TIMM22, CKM, FAM110B, BIN1, S100A6, ANK2, IFRD1, IRS2, RAD23B, GNG11, CDC20, AMOTL2, AKAP8, PDE4DIP, NPY, IFIT1, CLSTN2, STC2, CDV3, FLNC,
DNAJC2, TNNI2, FOLR1, ADAMTS1, RRS1, MYL2, PENK, PTP4A1, PCM1, ASRGL1, RND3, CALB1, SLC7A5, CHAC1, ANKRD11, DKK1, ACTC1, DDAH1, GPX7, GRIA2, MPPED2, CTH, KPNA2, KLHL41, EIF3F,
SNAP25, POSTN, IRX5, RRP12, ZEB1, MALT1, ZIC1, TIPARP, SLC7A11, ISG15, HMOX1, MGLL, SMPX, NRCAM, NXF1, LRIG1, GADD45A, CHD7, PODXL, ZBTB18, MYOZ2, PTX3, AMIGO2, ARMCX2, RFTN1,
ASCL1, TPBG, FHL2, ASNS, RET, FTH1, KLK5, DNAJA1, ARL4A, CAPN3, GABRP, MYT1L, GDF15, ESF1, PABPC4, FLRT3, LRRN3, GNAS, SIK3, TRAPPC3, TRIP6, SCUBE2, XK, CUX1, TSLIG3A,
MAB21L1, MYL1, AREG, PARP6, ASS1, IRS1, DNAJC12, CRYAB, TBL1X, PROM1, SCGB2A2, MYH3, KRT14, PFKM, SLC36A1, BST2, TSPYL5, CHRNA1, SCGB1D2, IFI44, PUM3, RTN3, RCN1, HSPH1, UCP2,
TNFRSF10B, TAC1, ADAMTS5, PAX5, GATAD2A, HIRA, NAV2, HSPA5, GPR88, BASP1, ZNF586, RTN2, EGR1

Down-regulated or lower (249):
A2M, ACKR3, ACP6, ADH1B, ADH1C, ADIRF, ADM, ADORA2B, AEBP1, AHNAK2, AK4, AKAP7, AKR1B10, AKR1C1, ALDH1A1, ALDH1A3, ALDOC, ALOX5, ANG, ANXA10, AOC3, APOBEC3G, APOL1, AQP3, ARHGDIB,
ARPC5, ASPN, BCL11B, BGN, BNIP3L, C1QA, C1QB, C1R, C1RL, C7, CA9, CAMK2N1, CARHSP1, CASP10, CASP2, CAV2, CBR4, CCDC92, CCL4, CCL5, CCR1, CCR5, CD14, CD2, CD9,
CD99, CDH1, CDH3, CEACAM5, CEACAM6, CES1, CFD, CFH, CFI, CHEK2, CLCA1, CLCA2, CLDND1, CLEC2B, CLEC7A, COL18A1, COLEC12, COXFA4L2, CP, CREBL2, CRIP2, CST3, CSTA, CTSO, CTSS,
CXADR, CYP3A5, DCK, DCXR, DHCR24, DHRS3, DMAC2L, DPYSL3, DSP, DUOX2, EFNA1, EGLN3, ELF3, ENO2, EPHX1, F2R, F2RL1, F8, FCER1G, FERMT1, FGFR3, FLOT2, FRZB, GAA, GALNT12,
GCLC, GIPC2, GLTP, GPR65, GPX2, GSTA1, GSTA4, GSTO1, GZMA, GZMH, GZMK, HBB, HDAC1, HILPDA, HLA-DRA, HMGB3, HMMR, HOPX, HPF1, HPGD, HS3ST1, HSD11B1, HYAL1, IDH2, IFT52,
IKBKE, IMPA2, INSIG1, INSIG2, IQGAP2, IRF2, IRF6, JPT2, JUP, KLRB1, KLRK1, KMO, KRT13, KRT15, KRT18, KRT19, KRT6A, KRT8, KYNU, LAMA4, LGALS4, LIPA, LPAR6, LY6D, LYZ,
MAF, MAFB, MANSC1, MAOA, MARCKSL1, MDFIC, MGP, MGST3, MMP11, MTMR11, MYH11, MYO1D, NDN, NDRG1, NEIL3, NELL2, NHERF1, NKG7, NKX3-1, NMU, NPTX2, NR0B1, NRN1, NTS, OLFM4,
OPHN1, ORAI3, PCNA, PFKL, PIGP, PLN, PLS3, PLSCR4, PPL, PRF1, PRKCH, PTPRN2, RAB20, RAB25, RALB, RAPGEF5, RARRES2, RNF128, RPA3, RPS4Y1, RPS5, RRAGA, S100A2, S100A8, S100A9,
SCD, SCGB1A1, SCNN1A, SDC1, SDC4, SELENBP1, SELENOP, SERINC5, SERPINA1, SERPINB3, SERPINB6, SERPINB9, SERPINF1, SKAP2, SLAMF7, SLC2A4RG, SLC35A5, SLC6A8, SNX10, SORD, SPAG4, SPARC, SPINT2, SPRR1A, SPRR1B,
SPRR3, SREBF1, SSBP2, ST6GAL1, STEAP1, SYNPO, TCEA2, TFPI, THBS2, TIMP3, TMEM14A, TMEM45A, TMSB15A, TMT1A, TNFSF10, TSPAN13, TSPAN6, TUBB6, TXNIP, TYROBP, UGT2B28, VCAM1, WASHC3, WNT5A
